Gene set: Amikacin-160 mg/kg in Saline-Rat-Kidney-28d
Species: Rattus norvegicus
Database: Enrichr library DrugMatrix
Set type: genes differentially expressed in rat or human cells and tissues after a compound
Resource: https://ntp.niehs.nih.gov/drugmatrix/

Up-regulated or higher (355):
Atp5pb, Dcn, Cfl1, Mtarc2, Akr1b1, Sptbn1, Rpsa, Rnasek, Cpq, Lrp2, Coa5, Tsc22d1, Tst, Ap2m1, Pcna, Rps19, Gstt3, Crtap, Vps25, Spag9, Pttg1ip, Ogfrl1, Chpt1, Ldha, Slc22a12,
Acadvl, Bckdk, Rpl12, Pgam1, Cyp4a8, Popdc2, Cisd1, Cth, Rpl29, Ddr1, Pmm2, Eci3, Usp14, Ndfip1, Trio, Hnmt, Rida, Mpst, Hmgb1, Sephs2, Sod2, Akr7a3, Hsd11b2, Hibadh, Sdhd,
Prkcz, Secisbp2l, Cavin1, Selenop, Osgin1, Hand1, Acp5, Kcna2, Tfrc, Sgta, Sert1, Cdca8, Ptprj, Tuba1b, Nnt, Os9, Slc25a20, Prdx1, Lyz2, Abhd14b, Cp, Cd63, Cpt1a, Pex11a, Ppp1cc,
Slc37a4, RT1-Da, Slc6a8, Yme1l1, Ephx1, Haao, Tns1, Arf4, Csad, Ybx1, Ivns1abp, Ppp2r1b, Pmvk, Hnrnpf, Slc7a9, Rtn4, Nptxr, Tpp1, Pold4, Ninj1, Srsf11, Rpl10, Gamt, Rhoc, Cubn,
Itgb1, Gclm, Nme2, Vps29, Raly, Prdx2, Tmed2, Idh3g, Cox5a, Mapk8ip1, Spon1, Hnf1b, Calb1, Arf5, Tln1, Ptger3, Shmt2, Gdi2, Lamp2, Canx, Maf1, Pnp, Rufy1, Hp1bp3, Gatm,
Gstp1, Ppp1r1b, Commd8, Arrb2, Hadh, Dmgdh, Pls3, Mdh2, Rnf181, Mllt6, Slc38a2, Rab5a, Nudt4, Clk2, Slc7a7, Samm50, Nr2f6, Myh9, Selenof, Rfk, Acox1, Fmo1, Csrp1, Rack1, Slc3a2,
Pdk2, Nisch, Kiaa1191, Slc38a3, Rpl10a, Uqcrc2, Fkbp1a, Srsf5, Atp1b3, Slco1a1, Btbd2, Abi1, Cd74, Emc3, Spp1, Eps8l2, Ces1c, Ctsc, Atp5f1d, Dhx38, Il6st, Slc25a30, Atp6v1f, Cdc42bpb, Mtpn,
Iah1, Rnf5, Tmem14c, Ppm1b, Rps10, Pkp4, LOC103690178, Plau, Ppp3r1, Clcn1, Cbx6, Ldhal1, Il4r, Plekhb2, Ppif, Psmc1, Ltbp4, Nherf1, Camk2n1, Hoga1, Slc27a2, Tmem254, Plpp2, Smpd1, Fem1b,
Pecam1, Clic4, Ibsp, Lsp1, Hnrnpa1, RGD1564906, Zfp644, Cltrn, Ranbp1, Ciapin1, Rrp1, Bloc1s5, Atp5po, Scoc, Fbp1, Cdc42, Glul, Ezh1, Anxa1, Mgst1, Miga2, Fbxw5, Timm23, Bola1, Ctbp1,
Gpx2, Slc22a5, Ak3, Fbxl5, Serf2, Klc4, Gclc, Tpcn1, Npm1, Acta2, Sypl1, Fah, Gsta2, Cd48, Gstt1, Stradb, Slc2a2, Nedd8, Clic2, Unc45a, Slc4a4, Slc25a10, Rnf10, Pllp, Nedd4,
Tprg1l, Pax8, Glmp, Rb1, Dao, Bgn, Retsat, Defb1, Lypla2, Apoe, Bsg, Calm2, Brd2, Adora3, Pias2, Etnk1, Cltc, Pgrmc1, Comt, Clcnka, Dio1, Selenow, Ndrg1, Suclg1, Tmem80,
Atp6ap2, Atp5mc2, Slc30a9, Slc3a1, Egf, Hpn, Gabarap, Ermp1, Smad5, Echs1, Rap1gap, Mgll, Dusp7, Gnmt, Dcxr, Ctss, Git1, Arl6ip5, Cxxc5, Cs, Pdia3, P4hb, Enpep, RGD1561181, Id3,
Rnh1, Sdcbp, Nr1h2, Abca2, Ide, Fth1, Picalm, Acads, Mal2, Ndufb10, Wls, Slc48a1, Cdo1, Spp2, Stard10, Nipsnap1, Gpm6a, Dstn, Rnf185, Dlat, Slc22a18, Sc5d, Col4a1, Cycs, Col18a1,
Gpx3, Cpd, Cnpy3, Xylb, Map3k12, Agtrap, Adsl, Anxa5, Slc25a3, Pgk1, Bzw1, Litaf, Dek, Slc22a1, Emc10, Chd1l, Psmb3, C17h6orf62-ps1, Pabir1, Hsbp1, Amacr, Pdzk1ip1, Pnpla2, Dhtkd1, Thada,
Tmbim6, Rab11b, Crym, Aspg, Oxa1l

Down-regulated or lower (245):
Abhd17c Acadl Acsl4 Acss2 Adss2 Ahcy Aifm1 Akap17a Akr1a1 Ankrd13c Anpep Apoo Arl8b Atp1b1 Atp2b1 Atp5f1c Atp5mc3 Atp6v1a Atp6v1c1 Babam2 Baz1b Bcas2 Bckdhb Bkgd Bri3
Btf3 Btg2 Bud31 C13h1orf115 C18h18orf32 Calm3 Calml4 Carhsp1 Cavin3 Ccn2 Cdc42ep4 Cdh1 Cdhr5 Cdv3l1 Cert1 Chmp5 Churc1 Cib1 Clpx Clta Cnn3 Col6a3 Cops4 Cops9 Cox7b
Crb3 Cryz Csde1 Cstb Ctnnal1 Cul3 Ddc Decr1 Depp1 Diaph1 Dlc1 Dpp7 Dync1i2 Dync1li2 Eef1b2 Eif3g Eif3h Eif5 Ephx2 Espn Ezr Fahd2a Fbxo9 Fcf1 Fmc1
Fundc1 Furin Fxyd2 G6pc1 Gadd45a Gal Gbe1 Gda Glod4 Glod5 Glycam1 Gnb1 Grhpr Gripap1 Gsta3 Gtf2ird1 Gucy1b2 Guk1 H1f0 Hao2 Hbs1l Hexa HIAT1 Hmgn1 Hnrnpk
Hnrnpm Hprt1 Hrg Hspa5 Hspa8 Hspe1 Ifrd1 Igfbp5 Immt Inmt Irf2bpl Jade1 Jkamp Kank1 Klc1 Klf6 Klf9 Krt7 Lamtor2 Laptm4b Lhpp Lman1 LOC120102456 LOC494529 LOC690109
Manba Marchf6 Mfn2 Mgp Mif Minpp1 Mrpl28 Mrpl32 Mrpl43 Mrps25 Mrps31 Mrps33 Mrps35 Mrps7 Nap1l4 Ndufa3 Ndufa5 Ndufb11 Ndufb7 Nfe2l2 Nfib Nid2 Nit1 Nr1h4 Nrep
Nsmaf Nupr1 Nus1 Ola1 Pacc1 Pccb Plcg1 Plod2 Ppp1r1a Prps1 Psat1 Psma4 Psma5 Psmd2 Psmd3 Psmd4 Psmd6 Psme2 Ptpn6 Puf60 Pxmp4 Rab17 Ran Rarres2 Rbbp7
Rbis Rbm10 Rerg RGD1563521 Rin2 Rnaset2 Rpl21 Rpl23 Rpl32 Rpl39 Rps11 Rps15 Rps17 Rps20 Rps3a Rps6 Rsl1d1 Rybp S100a16 S100a4 Sec11a Septin2 Serbp1 Sft2d2 Siae
Slc19a1 Slc40a1 Snn Snrnp27 Snw1 Son Sparc St3gal6 Sumo3 Tacc3 Tagln2 Taldo1 Tardbp Tbca Tff3 Tgoln2 Timm8a1 Tmed9 Tmem11 Tmem150a Tmem256 Tsc22d4 Tsku Tspan3 Tubb4b
Txn1 Txnip Uba2 Ubl3 UGT1A6 Uhrf2 Umod Usp2 Vdac2 Vdac3 Vegfa Washc3 Wbp2 Wdr1 Wdr83os Wfdc2 Zfand6 Zfhx4 Zfp36l1 Zfx
